CPC006 THP1 6H-BRD-K54256913-10.0
Homo sapiens, Enrichr library LINCS L1000 Chem Pert

Set type: genes differentially expressed after treatment with a drug or compound
Resource: https://clue.io/

Up-regulated or higher (52):
AGO2, APBA1, APOE, ARIH1, ASMTL-AS1, ATF1, BAZ2A, CACNG4, CARMIL1, CASP1, CCL5, CLDN7, CLIP1, COL2A1, COPZ2, DENND2D, DLEC1, DMWD, DPT, EI24, FAM149B1, FBXL12, FGA, FRZB, GLO1,
GLUL, HNF4G, HNRNPH3, HOMER2, HUNK, IPO9, ITCH, ITGB5, ITM2B, KAT7, KAT8, KAZN, KHDRBS3, KIF18B, KLHL27, LOX, MIS18A, NOS3, NTRK2, PIGH, PLEKHH3, RASGRF1, RPN1, TAFAZZIN, TBC1D1,
WNT7A, WSB2

Down-regulated or lower (37):
ACIN1, ACOX1, AKR1C1, ANO10, AOAH, APRT, ASB6, ATXN7L1, B3GALT1, BCLAF1, BTBD7, CACYBP, CAPNS1, CD40, CD55, CDC14A, CRB1, EPOR, ERBB2, FH, FPGS, GRM1, GYS1, IGFBP1, IGFBP2,
ITGB6, ITGBL1, KCNK15, NAV2, NMT1, NPM1, NRP1, RASGRP2, SMNDC1, TNFRSF11B, ZNF821, ZNF83
